# 3-Methylcholanthrene-300 mg/kg in CMC-Rat-Liver-3d

Organism: Rattus norvegicus
Source: Enrichr library DrugMatrix
Set type: genes differentially expressed in rat or human cells and tissues after a compound
Resource: https://ntp.niehs.nih.gov/drugmatrix/

Up-regulated or higher (314):
Abcc2 Abhd14b Abhd2 Abi1 Acadl Acly Acsl1 Acsl5 Adi1 Adipor2 Agxt2 Aifm1 Akr1c14 Akr7a3 Amacr Apoa1 Apoo Arf4 Arf5 Asic3 Asxl1 Tat Atp5f1c Atp5f1d Atp5mc2
Atp5pb Atp5po Avpr1a Banf1 Bcap31 Bri3 Bsg C1h19orf12 C1qc C1s C4bpa C4bpb C5h1orf50 C9 Ca3 Ca5a Calm2 Canx Capn15 Cavin3 Cbr4 Ccs Cd14 Cd1d1 Cd74
Cdc42 Cdip1 Cdo1 Cebpa Ces1c Cfi Chka Cideb Cldn3 Cmpk1 Comt Copb2 Cope Copg1 Copz1 Copz2 Cox7b Cpd Cpne3 Crot Csad Cstb Cth Ctsc Ctsd
Ctss Cyb5a Cyp1a1 Cyp1a2 Cyp2a2 Cyp2c6 Cyp51 Cyp7a1 Cyp8b1 Dapk1 Ddc Ddhd1 Decr1 Dhtkd1 Dmgdh Dnpep Dusp2 Dusp7 Dynll2 Ebp Echs1 Egfr Eif4e2 Eif5 Emc3
Ephx1 Faap24 Fabp1 Fads1 Fads2 Fah Fgb Fh Fkbp1a Fmo3 Fmo5 Fndc3b G6pd Gchfr Gckr Gdi2 Gfm1 Ghdc Gjb1 Gldc Glod5 Glul Gpm6a Grpel1 Gsta2
Gstm1 Gsta3 Gstt1 Gstt3 Hand1 Hibadh HIST1H4B Hmga2 Hnrnpm Hoga1 Hp Hpn Hsbp1 Hsd17b10 Hsd17b2 Hsd17b6 Hsd3b7 Hspa13 Inhbe Itih4 Kcna2 Pnp Kmt2b Kynu Lcat Ldha
Lhpp LOC100910973 LOC302085 Marveld1 Me1 Mgat3 Mgst1 Mmp2 Mpc1 Mrpl15 Mrpl17 Mrpl41 Mrpl43 Mrps30 Mrps5 Mst1 Mtarc2 Mtch2 Myh9 Myo1b Ndufb10 Ndufb8 Ndufs7 Nedd4l Nedd8
Nfe2l2 Nipsnap1 Nipsnap3a Nit2 Nlgn2 Nme2 Nptxr Nqo1 Nsdhl Nt5e Orm1 P4hb Pabir1 Pbld1 Pck1 Pdia3 Pdia4 Pdk1 Pdk2 Pecr Perp Pfdn5 Pfkfb1 Pgap6 Pgk1
Pgrmc1 Pgrmc2 Pigr Pkdcc Pld2 Plg Plpp3 Pon1 Popdc2 Ppp1cc Ppp2r1b Ppp2r5e Prdx1 Prdx2 Prkag1 Psma1 Psma2 Psma4 Psma5 Psma6 Psmb2 Psmb7 Psmb9 Psmc5 Psme1
Psme2 Pxmp4 Rab11a Raly Ranbp1 Rbp1 Rdh11 Reep6 Retsat RGD1561181 RGD1564906 Rhog Rnaset2 Rnf130 Rnf5 Rnh1 Rnls Rpl10 Rpl10a Rpl29 Rps10 Rps17 Rps3a Rpsa Rraga
Rrbp1 RT1-Da Rtl8a S100a16 Sars1 Scn4a Scp2 Sdf4 Sec11a Sec31a Selenop Serpina11 Serpina3n Serpini2 Sgta Shmt2 Slc10a1 Slc25a10 Slc25a3 Slc27a2 Slc2a2 Slc37a4 Slc38a3 Slc3a2 Slc6a13
Slpi Smim14 Smim7 Smpd1 Src Srrm2 Srsf11 Srsf5 Ssr2 Stat3 Sub1 SULT1C1 Swi5 Tacr1 Tfg Thada Thnsl2 Timm23 Tmbim6 Tmem254 Tmem50a Tnf Tnfrsf9 Tpt1 Tspan12
Tspan31 Tspyl4 Tuba1b Ube2b UGT1A6 Ugt2b15 Unc5a Urod Usp5 Vps29 Vps51 Wbp2 Yipf5

Down-regulated or lower (286):
Aadat Abcb11 Abcc6 Acaa2 Acadm Acat1 Acox1 Acox2 Acsl4 Acy1 Adamtsl4 Adh1c Adhfe1 Adora3 Agpat2 Ahcy Akap4 Akr1a1 Alb Alcam Aldh3a2 Aldh6a1 Ammecr1l Anapc11 Ankrd13c
Apcs Apoa2 Apoa5 Apoc1 Apoe Arhgef19 As3mt Asgr2 Atp5f1a Atp5mc1 Atp5mc3 Atp6ap2 Azgp1 Baat Bckdhb Bkgd Bola1 C13h1orf115 C2 C3 Camk1 Cbs Ccl22 Ccl6 Cd302
Cdc50a Cdv3l1 CES5 Chmp5 Churc1 Cisd1 Cisd3 Clp1 Clpx Cmbl Cmtr1 Cnn3 Cops6 Cops9 Cox7a2l Cpeb4 Cpn1 Cpt1a Creg1 Crym Ctsf Cul3 Cycs Cyp2c11 Cyp2e1
Cyp2f4 Cyp3a18 Cyp3a23-3a1 Cyp3a9 Cyp4f6 Dab2ip Dcxr Dgat2 Diaph1 Uox Dpp4 Dpyd Ehhadh Eif4g2 Enpep Enpp3 Erlin1 Esd Ethe1 Exosc5 Fabp7 Fam91a1 Fasn Fbxo9 Fcna
Fetub Fez2 Fmo1 Ftcd Fth1 G0s2 G3bp2 G6pc1 Gars1 Gbe1 Gck Gclc Gda Gls2 Gnmt Grhpr Hacl1 Hadh Hadhb Hal Hao2 Hbs1l Helz2 Hexa Hikeshi
Hmgn1 Hprt1 Hrg HSD3B Hspa5 Hspa8 Hspe1 Ibsp Icam1 Igfbp3 Il33 Inmt Inpp5d Insig2 Irak1 Isca2 Itih3 Ivd Kank1 Kctd6 Kmo Lamp1 Ldhal1 Lipc LOC120101643
LOC120102456 LOC366772 LOC682398 LOC685548 Lrp1 Lrpprc Macrod1 Mal2 Map2k5 Marchf6 Mbl1 Mfn2 Mgat4b Mgmt Mif Mogs Mpnd Mrps33 Mtarc1 Naa60 Ndufa5 Ndufb7 Nit1 Nnt Nomo1
Nop9 Notch2 Nr1h4 Nrep Nudt4 Optn Orc4 Osgin1 Pacc1 Pah Papss2 Pcbp1 Pdia5 Pemt Phlda3 Pkig Pmvk Ppa1 Ppp1r3c Prelid1 Prkd3 Prodh1 Prodh2 Prph Rarres2
Rbis Rdh7 RGD1309362 RGD1565889 Rmnd5a Rnase4 Rpl23 Rpl39 Rpl6 Rps11 Rps15 Rps19 Rps6 Rps8 Sar1b Sdhb Serbp1 Serp1 Serpina10 Serpina3c Serpina3m Serpind1 Sert1 Sigmar1 Slc16a1
Slc25a30 Slc34a2 Slc38a2 Slc40a1 Slc66a2 Slco2b1 Smad5 Snw1 Snx5 Sparc Spcs3 Spp2 Sptbn1 Sqor Srd5a1 Ssx2ip Stac3 Stmn1 Sts Stt3b Sult1a1 Sult2a1 Sumo3 Sypl1 Tcp1
Tfrc Timm8a1 Tm4sf4 Tmcc2 Tmed7 Tmed9 Tmem150a Tmem176a Tmem183a Tmem205 Tmem256 Tmt1a Trak1 Tram1 Tsc22d1 Tsku Ttc13 Ttn Tubb4b Txn1 Txnip Ubl3 Ubqln1 Ugdh Ugp2
Urah Vdac3 Vegfa Vkorc1 Vtn Wbp1l Wfdc2 Xpo7 Ybx3 Zfand6 Zfp36l1
